BRD-K10017294
Homo sapiens, Harmonizome dataset LINCS L1000 CMAP Chemical Perturbation Consensus Signatures

Set type: small molecule perturbation
Association: gene-small molecule associations by differential expression of gene following small molecule perturbation
Measurement: gene expression by L1000 assay

Increased expression (64):
ZNF710 CHN1 KIT PYGL CDC20 TMEM45A NEK11 ZNF324 CACNA2D2 CTNNBIP1 GRK4 NLGN4Y KCNS3 AUTS2 SRCAP CBR3 ZNF232 GTPBP4 IDE NLRP1 DNMT3A NFKB2 ZNF3 IL37 FGGY
STYXL1 TCF7L1 RSU1 AKAP1 SLC6A16 TBL2 ZNF117 TSPO HLA-DQB2 ABCB6 NVL GCHFR SPTSSA KCNMB3 CLTA CFAP45 MEAK7 IFT81 NFX1 RORA PTK2B MICA PLEKHA8P1 HAL TYW1
AURKB IDI1 RPL10 DENND2B MSMO1 ENGASE PDE1B PNPLA3 DCLK1 RCOR3 RNF167 IQCB1 LCE2B ACAT2

Decreased expression (91):
CCNB1, PSMD4, HHLA2, ENTPD5, PPARA, AOC1, PLSCR1, PAQR5, CGREF1, GLUD1, AFTPH, LRRC19, IL12B, SLC28A2, SAA3P, SLC5A12, MRPS16, MAGEB3, CDHR5, GUCA2B, CDKL1, MAP7, MTMR10, SEMA6A, PLA2G2A,
ZDHHC6, CLIC5, TRDN, MYO1A, ANKRD40CL, TRIM15, SLC44A1, OGG1, ZNF157, SLC17A5, WNT2B, BCO1, GBX2, MROH9, F2RL3, SOX1, PGAM1, CDHR2, GCNT3, B3GALT5, XCR1, LCOR, NHERF2, GHRH, FCGR1A,
SPICE1, SEMA4G, ASB4, MORC1, SLC9A7, TUBAL3, PMP2, CENPO, DHX40, NFATC3, LAMB4, BPNT1, CYP3A5, FOXE1, PDCD6IP, MC2R, NR1H4, TMPRSS2, BTF3, TM4SF20, MYOZ2, LBX1, SEMA3D, PPP1R3A, MTMR7,
SMIM2, TATDN2, GLT8D1, PKD2L2, PHACTR2, HTN1, VHL, NOX3, ATP1B3, FGF8, GAL3ST1, KRT20, TBC1D22B, RHOF, ANKRD36BP2, PTEN
